GPR126 knockdown 96h HT29
Homo sapiens, Enrichr library L1000 Kinase and GPCR Perturbations

Set type: genes differentially expressed after knockdown, knockout, mutation or overexpression of the named gene
Resource: https://clue.io/

Up-regulated or higher (300):
CLCF1, CCDC22, PDE6A, EGFR, COL1A1, RPS18, HP1BP3, IPCEF1, ARID5B, IKZF4, ENTPD4, MAFK, EIF4EBP1, EPHB4, TMEM267, LRRC20, AKT1, RHOD, PTCD1, BTN3A2, RBMX2, JPH2, KLHL26, RNASEH2A, LEPROT,
VSX1, RBM42, AIRE, RPN1, ARL6IP4, MRPL20, SLCO5A1, JAM3, FOSL2, C11orf24, CFAP410, COA4, RPS20, CARF, ZZEF1, SIX5, CNGB3, LILRA2, HSPA8, DDX27, MED18, EXOSC2, RBMS3, KCNQ4, KRT81,
IFT38, RBM3, CCDC85B, BTNL3, NEU2, CCDC92, WDR74, CTSL, KDM4A, H2AC18, SCARB1, ZBTB32, SMOX, YJU2, XPNPEP3, DLGAP2, KLHL29, CHST10, CYP2W1, SCN10A, CCR7, CTNNA3, INHBA, PQBP1, KHDRBS1,
RCE1, PTPN2, CCT7, DKFZP434A062, RPLP1, LMX1B, HNRNPUL1, JADE2, RCAN3, TDRD1, OLR1, HCG4, PKN2, BRD8, RPL39, BRF2, MRPL17, TLX2, TPT1, MUC7, UBOX5, GRPEL1, MKRN3, CDK19, THRAP3,
CACNA1B, TCL6, AHDC1, NFKBIB, ADNP, MRC2, PCDHB11, SDHAF1, PPP1R2C, PPFIA3, PCDHA2, RGS2, FKBP14, SPIN1, HTR3A, STARD3, C2CD2, CYP2C18, CADM4, MPP1, NKX2-8, SENP5, FGFR4, FBL, ZFPL1,
LPAL2, TREX2, ELF3, VGLL4, GPC4, NR4A1, SRPRA, IGHA1, CSH2, SLC37A1, ETV4, EPB41L2, TLE6, IL17RC, CUL5, POMT2, SAV1, LENEP, CYBC1, BORCS6, PSMC4, HDC, CYB561, EPHA3, ADRB2,
KLF3-AS1, PGAP3, ITPA, MYO1C, SUV39H1, PTPN21, DUX4L8, RPS23, CLUL1, XPNPEP1, CDK7, TNK1, SCMH1, TRIM28, GNL3L, SHH, BORCS8, BCL2, MCCC1, AMN, GLMN, DHX8, RPS4X, TONSL, TRMT9B,
CCNK, NAGA, PLEKHA2, CNOT4, MAP2K3, DTNB, NPAS1, LOC254896, TSLIG2, GP6, LAMC2, HNF1A, POMGNT1, BAD, HDLBP, KDM5A, RIN1, COX6A1, RPL13P5, ATXN7L1, AIP, CCDC88C, XPA, TNP1, MRE11,
SS18, DLX2, COPZ2, EEF1A1, FAM50B, TWNK, ESPN, H3-4, HSF2, USPL1, HIVEP2, KRT19P2, ZBTB7A, GTF2E1, ATP6V0D1, SLC35B1, SLC34A2, KLHL27, SRD5A3, ENTPD2, CFL1, TPCN1, FOXG1, SCT, KEAP1,
EML3, RARA, RPL41, PPIL6, RPS8, RAP1GAP, ABCG4, NECTIN1, ITCH, WDR4, FZR1, NDUFA10, MTMR14, SEC31A, ZFP64, IL12RB2, TOB2, FSCN2, HS3ST3B1, TPP2, BAHCC1, OGFR, PLPPR2, FGF8, RPL6,
RPL23A, ASMTL, MRPS12, RPS27, ELN, NUP88, NPPA, LPCAT3, TASP1, MYLK, RPS12, L2HGDH, DPH2, CGRRF1, SIRPB1, IRGC, POGZ, RTF1, WDR83OS, LOC79999, NMT1, MAGEA5P, PAX9, SFI1, SPG21,
MAGEA8, NFS1, GMPPA, LOC100131532, ABCB9, MRTFA, YIPF2, ERC2-IT1, CCDC69, CLCN4, MCTP2, PCDHB12, USP8, FNDC3B, EDEM2, UBE2L3, CHRNA9, BMP8A, SSTR5, PIGR, ELOA, CSHL1, PABPC1, KRABD4, OPA3

Down-regulated or lower (299):
RBM34, SLC22A13, HLA-C, AFF2, MUC1, TSBP1, GPATCH4, LGALS13, USP34, LRP4, CEP131, HLA-DRA, GRWD1, MGC4859, NAALADL1, UBA5, SLC2A4, RBL1, HR44, TOMM20, CCHCR1, RGSL1, TRPM3, OR2B6, RNF17,
DDX3X, RAB7A, BMP2K, JAG2, ADAM18, FUBP1, LATS1, MYO3A, PRRC2A, DHFR, RB1, PCLO, MAPT, RFC5, STK25, LOC100287483, CARD8, KRT83, SERP1, OPRM1, DNAJC8, GABRA3, APPBP2, HLA-G, BMP4,
PSMD5, HSPA9, PIGQ, BPNT1, RHOBTB1, PCDH11Y, SHANK2, INPP5D, DNAI2, GRK4, NRP2, DIAPH3, CARM1, INTS7, MRS2, CDH20, ARHGAP1, GEMIN8, MADCAM1, SMIM2, REG1A, SETD4, IL5RA, MBD2, PTGDR,
PRPS1L1, SLC4A10, KIR2DL2, A1CF, CENPN, LOC100130331, NOX3, NPAP1, RRH, ARC, CDC16, SLC22A6, RXYLT1, PPP2R2B, REEP5, NHERF2, RNASEH2B, POU2F3, PCDHGB6, IQCK, LOC100506162, RBM12, PTHLH, H3C7, ADAM17,
GGA1, ACSL6, TAL1, CFAP74, RRP1B, ROBO4, DNAH2, TCP11, DPY19L1P1, ITGB1BP1, EPOR, FNDC8, CER1, JAK3, LOC647070, MMRN2, PRO2012, PSMC2, CRISP1, CFAP43, MTNAP1, SLC38A4, KIF21B, PDE3A, DRC3,
CYLC1, ANGEL2, HGD, PAFAH1B1, NBR2, GUCA1A, IGFLR1, VPS45, UNC93A, HLA-DRB1, CSN2, POPDC2, METTL25B, H1-10, CCDC82, PANK2, SLC24A2, KIF2A, ENOPH1, RPS6KC1, PAH, XBP1, OR3A1, NDUFAF5, B3GALT1,
PYHIN1, PCDH11X, PCDHGA11, ZNF510, YEATS4, ZNF75D, TEX30, ZNF639, SCNN1B, MPHOSPH9, L3MBTL1, LOC100131298, GREB1, APOL5, PLA2G6, HIGD1B, GYPE, SLC30A10, MCF2, PTGDR2, SLCO2B1, CDC25C, SUMO1, G6PC1, NSD2,
ZNF43, ZNF3, ADGB, VIP, PRP4K, UMPS, GJC2, ECE1, ABCD2, PGK2, IQCH, KCNJ1, ITGB1, MICAL3, SRD5A2, LCOR, PRKAR1B, NUP50, NTNG1, MAGEB4, KIR2DL3, HJURP, PTP4A2, VPS26A, CCNP,
SLC5A7, UBQLN3, GGA2, GNAS, OR7C2, SLC5A12, KRTAP9-9, KHDC4, CHMP4A, RALGPS1, SPTLC3, RAB9BP1, TSPAN2, ABRAXAS2, ADCY10, TTC12, CASQ1, CEP41, KCNK15, AMOT, LBR, RANBP10, FLT4, ALX3, DKFZP434C153,
ST20, CDC45, CPA4, TAS2R13, SLC25A30, ATXN2, FIRRM, NCK1, STAB1, RASGRF1, NTS, OTULINL, NEK2, KLHDC10, REG1CP, PCDHGA3, RPRD1A, SLC4A5, TAAR2, OR2B2, KRTAP4-7, TBC1D9B, PRMT2, ZCCHC2, FSCN3,
CD44, GABRG3, RABEP1, NAG18, GSTA3, CUZD1, JCAD, SYN1, SGCE, CHD9, KPNA1, DCT, RBM12B-AS1, ZKSCAN3, RALA, TSHZ2, GPC5, CSTPP1, ERG, PLAAT1, RIF1, NHERF4, AP4E1, CNDP2, MSH4,
HMGB3P1, DUS4L, DNALI1, MYO5A, SYCP1, HIRIP3, EGFL6, H2AJ, BPY2, ELOVL6, PPP2R5A, UMOD, HEXA-AS1, FCGR1A, GEMIN4, PLA2R1, TLE1, PVT1, CEP162, DELEC1, FASTKD2, OPRK1, HLA-A, OLAH
